# GPR126 knockdown 96h A375

Organism: Homo sapiens
Source: Enrichr library L1000 Kinase and GPCR Perturbations
Set type: genes differentially expressed after knockdown, knockout, mutation or overexpression of the named gene
Resource: https://clue.io/

Up-regulated or higher (300):
ATP8B1, PLAUR, ZMAT3, SLC17A5, ESPN, RIMS2, DERL2, STRN3, DYM, VPS37B, PPIEL, QRSL1, FAM20B, CYP11B2, AMDHD2, ZNF324B, PCDHGB5, CNGA3, UTP6, CPVL, CALHM2, ZC3H7B, TSPAN8, PIK3CG, GUCA1B,
RAPGEF3, RPS23, OSM, FKBP6, BBX, RIF1, MAL, VPS50, CA7, ANGEL1, GDAP1, MOCS1, SPTAN1, RARRES1, AHCTF1, CCDC28A, UBE2L3, ATG10, MYB, ZBTB22, PENK, DYNC1I2, ALDH1A2, PTCH2, ITSN2,
PCNX1, SIX5, MAST1, MC5R, EGF, RGS19, C1QL1, CEP76, TRPV6, FBXW12, KIR3DL1, NIPSNAP2, RPL26, IBA57, ADGRG3, LOC644450, MOCS3, MAP4K3, MYCNOS, CPLANE2, EFEMP2, FLJ11710, IFNA14, TBC1D29P, CST4,
NDUFB8, SHB, NOS3, LRRC31, LGI1, PHF8, TMED10, MED9, EGR1, NEURL1, HOXB6, AGPAT2, POLR1B, SNAPC3, HDAC11, MUC5AC, PIK3R3, COQ8B, SLC22A14, SLCO1C1, SPHK2, USP6NL, GSDMB, FYN, RNASEH2B,
ACTL7B, SLC25A30, CHRNB2, MRC2, KCNA4, RPSA, RALGPS2, FGF21, MYL12A, GTF2H2B, INTS14, IGSF6, NKX2-8, DYNC2I1, TAPT1, CRIP1, TRIP12, TIAM1, MTHFSD, POU2F2, DAPP1, CD22, CRABP1, APOBEC3F, B4GALT7,
ABCC9, SPART, SNHG32, NUFIP1, ZNF274, ZNHIT1, TSHZ2, CASP2, CCDC92, ENTREP2, C2orf72, CRH, TEP1, RANBP3, ARHGAP33, HOXD9, TCEAL1, OR7A10, SIT1, H2AC13, XRCC1, PRDM8, SH2D2A, TADA2A, ZNF277,
DLG1, CPNE7, GON4L, ATP6V1F, DLX6, ABCG4, SUGP1, SWAP70, ADAMTS6, POT1, PRKCG, EBLN2, L3MBTL1, ATXN7L3B, CRNN, SULT1B1, CLCN4, NDST4, DAGLA, SPN, ZNF623, CST8, RSU1, SYNJ2, DYNLT3,
RALGAPB, KRI1, SLC49A3, WDR44, ZNF721, PCMTD2, UBQLN4, HECW1, TOMM70, SBNO1, VPS4A, FGFBP1, EIF3A, HFE, HNF1A, NOX5, AVP, CGRRF1, SULT4A1, MTERF4, POGLUT2, IKZF4, NOS2, TNK2, PPFIA3,
UFSP2, APBB3, ART1, DCAF10, CTSF, EDN2, PDCD6, GLI3, PRPH2, FAM66D, HAP1, ANGPTL8, DLEC1, ZNF205-AS1, AGGF1, MKRN3, ZNF160, RPS15, TUBG2, PSMD9, B3GALT4, AMPD2, TNFRSF8, GLI1, CD84,
SLC22A3, SLC9A7, DEFB1, TBXT, ZMYND8, HOXB5, ARID4A, SIRPB1, PRR3, SASH1, SUOX, XKR8, MAU2, LINC00597, MEF2D, MARK3, ERCC4, EIF4G2, RPL5, TFCP2, TUT4, TMEM161A, KIR2DL1, SEMA6A, PHF10,
KCNMB4, KLHL25, PTPRH, NOS1, OSBPL10, PNMA1, ADCYAP1R1, KLHL18, LUZP4, CEP41, KDM8, HTR1E, GLB1L, BRF1, FAM106A, PODNL1, ADAM20, ZMIZ2, ZFP36, KCNA10, NGB, SPSB1, MYOD1, TPSG1, CXCR5,
HLA-E, KCTD17, KIR2DS2, TSHB, CFAP70, SLC25A23, TAOK1, SF3B5, GOLGA2P5, IL33R, ALPG, FASN, MMP25, PLXNB1, TRPV5, IFNA21, NAIP, STX7, SLC45A2, DOCK6, CCL25, RANBP17, KIF25-AS1, NUP188, SELL

Down-regulated or lower (300):
A1CF, ABCC8, ADARB1, ADARB2, AGAP1, AGL, AIDA, AKAP12, AKAP4, AKAP7, ALDH1B1, ALOX12B, AMIGO2, ANKRD2, AP1G1, APH1A, APOC1, ARHGEF28, ARMCX4, ARPC4, ARPC5, ARPP19, ASAP3, ASB1, ASF1B,
ASIC4, ASIP, ATP2C1, B9D1, BAHD1, BAIAP2, BBIP1, BMP3, BPI, BPNT2, BSG, BTF3P11, C1orf56, CA2, CAMK2N1, CARHSP1, CASP10, CBARP, CCDC70, CCNE1, CCNH, CCR3, CD302, CD99, CDC20,
CDH6, CDK3, CEBPB, CELA3A, CELF1, CHAT, CHMP7, CLDN9, CLSTN2, CNOT1, CNOT7, COMMD4, CPNE6, CPS1, CROCC, CRY2, CTPS2, CYFIP2, CYP2U1, DDX6, DIAPH3, DLX4, DNAAF8, DNAJC6, DROSHA,
EFNA2, EIF2B4, ELF1, ENDOU, EPN2, ERAP1, ETF1, ETNK2, EXOG, F13A1, FABP4, FBXL14, FCN2, FEN1, FGD1, FKRP, FNDC11, FOXE3, FOXJ3, FOXN1, FRMD4B, FTCD, FXYD6, GAPVD1, GCNT2,
GFI1B, GFPT1, GJA1, GMCL1, GNGT1, GNMT, GNPTAB, GOLGA1, GP5, GPC4, GPNMB, GPR135, GSK3B, GSN-AS1, GTPBP2, GUCA2B, H2BC15, HACD1, HCN2, HCRTR1, HES2, HHIPL2, HOXB9, HOXD12, IDH1,
IFIT3, IGF1R, IGF2-AS, IGH, IL10, IL3, IPO9, ISCA1, ITGB1, JAG1, JAK3, JMJD4, KAT2B, KCNA3, KIAA0408, KIF11, KIF18A, KIF1C, KIF3C, KLRC4, KPLCE, KRT3, KRT37, KRT8P12, LAMTOR5,
LHCGR, LINC00588, LINC01587, LOC100127886, LONRF3, LRP1, LRP6, LUM, MAD2L1, MAN2C1, MAPK6, MBD4, MBL1P, MEOX2, MFAP3, MGAT3, MIR622, MIS12, MSH6, MSX2, MT1X, MTHFR, MYH6, MYL3, MYO7B,
NAAA, NAG18, NCAPG2, NCDN, NDEL1, NDUFAF5, NEB, NGRN, NKX2-5, NOP10, NPY6RP, NUDT18, OPN3, OR10C1, OR10H2, OR2H2, ORMDL2, OTOF, OTUD7B, OTULINL, PANX1, PAPOLB, PARVA, PATZ1, PAXBP1,
PCDHB17P, PCMT1, PCSK6, PCYT1B, PDCL, PDGFB, PDK1, PDZK1, PGAM1, PHF2, PHF7, PKP3, PLA2G15, PLAA, PLEKHA1, PLP2, PMS2P5, POLG, POPDC3, PPP2R5A, PPRC1, PPT2, PRDM5, PRDX6, PRKACA,
PRKAR2A, PRPSAP2, PSMC3, PTMS, PUF60, PURG, PYY2, RAB11B, RAD51AP1, RCAN2, RCAN3, RFWD3, RNF121, RNF128, ROS1, RPS2, RPS29, RPUSD2, RRAGC, RRM2, RTN2, SARS1, SBSPON, SCLY, SEC61A1,
SECISBP2, SEMG2, SGCG, SHLD2, SIGLEC8, SLC14A2, SLC22A6, SLC25A31, SLC28A1, SLC29A3, SLC2A1, SMARCA2, SMC3, SMG7, SNRNP27, SNX17, SPEF1, SREK1IP1, SRRT, SSTR5, TAF7L, TBC1D13, TCL1B, TEX12, TLCD3A,
TMEM238L, TMSB10, TNFRSF10D, TNMD, TNP2, TP63, TRA2B, TRIM14, TRIM2, TRIP13, TSBP1, TTLL3, UBTD1, UCP3, VDAC3, WASL, WDR25, XYLB, ZBTB7C, ZFHX3, ZFP64, ZFPL1, ZNF34, ZNF613, ZNF668
